Organism: Homo sapiens
Source: Enrichr library LINCS L1000 Chem Pert Consensus Sigs
Set type: genes differentially expressed after treatment with a drug or compound
Resource: https://maayanlab.cloud/sigcom-lincs/#/Download

Up-regulated or higher (243):
ABCC5, ABHD2, ACO2, ACSL3, ACTA2, ADAT1, ADRB2, AGR2, AHCY, AKAP12, ALDH18A1, ALDH5A1, AMDHD2, ANPEP, APOD, ARHGAP32, ATP5MC2, ATP8B1, ATXN1, BGN, BHLHE41, BLNK, BNIP3, BPHL, BRCA1,
C2CD5, CACNA1D, CAMP, CASP2, CCNB1, CCPG1, CEACAM5, CEACAM6, CEBPA, CHST15, CIAO3, CLCN7, CLEC11A, COL15A1, COL1A1, COL1A2, COL21A1, COL6A2, COL6A3, COL9A2, COPS7A, CRISP3, CSTA, CTSH, CXCL12,
CXCL5, CYBA, CYP1B1, DDIT4, DGKZ, DIP2C, DKK3, DLD, DMXL2, DNAJC6, DTL, EFNB2, EIF2S3, ELK3, EMP1, ENC1, ENO2, EPHA4, ETNK1, EYA2, FADS1, FBXW12, FBXW7, FCGRT, FGF13,
FGFR3, FGR, FLRT3, FOXC1, FOXD1, FOXG1, FUCA1, FYB1, GABARAPL2, GCNT3, GDF15, GEM, GGA1, GMDS, GOLGA8A, GPC4, GPI, GPNMB, GREM1, HDHD5, HEBP2, HMGA1, HMGB3, HMOX1, HNRNPL,
HOXC6, HPS4, HS3ST2, HS3ST3A1, HSPH1, ID2, IDH2, IDI1, IFT122, IGFBP5, IL1R1, IL2RG, ITPR3, JAG1, JUP, KLF4, LGALS3, LGR5, LRRFIP1, LSM5, LUM, MAF, MAFB, MAGED1, MARCKS,
MBTPS1, MCOLN1, MDK, MEF2C, MFHAS1, MGP, MICALL2, MLF1, MMP12, MMP9, MNAT1, MOXD1, MRPS16, MRTFB, MUC5B, MXRA5, MYLK, NBPF10, NCOA1, NDN, NFKB2, NKX3-1, NONO, NOTCH1, NPY,
NPY1R, NRGN, NRN1, NUSAP1, OAT, OGA, OLFM4, PBLD, PCDH9, PCLO, PDE4DIP, PENK, PGK1, PHB2, PHYH, PI4KA, PKM, PLAU, PLBD1, PLCB1, PLXNA1, PMEPA1, PNKP, POU2AF1, PPIE,
PRKCB, PRR15L, PSD3, QPCT, QPRT, RAG1, RAMP1, RARRES1, RFNG, RNASE2, RNASE3, RORA, RRM2, RRP12, RTL8C, RUBCNL, S100P, SATB2, SCD, SELL, SERINC5, SH3GLB2, SIM2, SIX1, SLC25A14,
SLC25A5, SLC25A6, SLC38A6, SLC4A4, SLC7A7, SMARCA2, SNAP25, SOX9, SPP1, SPRED2, SREBF1, SRPX, SSBP2, SSPN, STARD13, STEAP1, SULT1C2, TAC1, TARBP1, TBL1XR1, TCF7, TCL1A, TENT5C, TERF2, TESC,
TFRC, TMEM134, TNFAIP8, TRPM4, TSPAN13, TSPAN8, TSPO, TSPYL5, UAP1L1, UBE2E3, UBQLN2, UCP2, WIF1, WNT5B, WSB1, WWOX, WWP2, ZWINT

Down-regulated or lower (247):
TTN, CXCL10, GALNT14, DPP4, CRABP1, NR1H2, IFI16, FOLR1, ASS1, TUFT1, OASL, ID4, LAMP3, NCSTN, PEG10, ORM1, ID1, EXPH5, UAP1, NID1, SEZ6L2, NEUROD1, TFF1, HSD17B6, TOR4A,
NEFH, MBP, APOC3, MAP7, RHOBTB3, GSTA1, PLAC8, KRT18, FCER1A, MLLT3, PDIA3, TIMM22, MCAM, SLCO4A1, HPSE, GLIPR1, SH3GL2, SAA4, SOWAHC, TENT4A, C4BPB, ANKRD28, NIPAL3, RCBTB2, PODXL,
SPOCK2, SPART, GPRC5B, CST7, CDC42, FGA, ADAM28, RTP4, PPP2R5E, LPAR6, IL1RAP, FTH1, GBP1, DIXDC1, AK1, ENO3, CRYAB, RTN2, NFATC4, HPX, NSG1, TES, GOLPH3L, WFS1, CLIC3,
SERPINB2, MEX3D, SPAG7, VAMP3, USP7, POLG2, ADARB1, DAXX, PCSK6, CASP1, PON3, PCOLCE, SLC35G2, BHMT, CHI3L1, RFTN1, TMPRSS3, COQ8A, SUPV3L1, EMP3, HPGDS, NTRK2, SIRT3, SLPI, MTRR,
GBP2, RARRES2, EIF1AY, ABCE1, ITPKB, SFRP1, PPARG, OPN3, FLT3, IGFBP4, CCL2, PEA15, MAOB, RPS4Y1, GNAI1, ALOX5AP, NIT1, OLFM1, GNMT, EHD4, SLC6A15, MGAT2, PPP1R17, ATF3, HP,
CREB1, TDO2, MMP10, SH3BGRL3, SNCA, CRABP2, HOPX, CGA, EFEMP1, GAB2, HMGCS2, TMEM158, CCL4, MFAP2, KRT7, NES, ANXA3, LGALS3BP, TJP2, TF, CPB2, ALB, CD55, E2F2, SLC27A2,
ISG15, PPL, AHNAK2, LMAN1, IFITM1, AREG, NPR3, ARHGEF3, SLC39A8, BCAM, S100A2, CLDN3, KCTD14, AGT, OXTR, IFITM3, SH2D2A, SRD5A1, ALDH7A1, THBD, DNAJA3, CFB, ETS2, BTG3, CX3CR1,
TBC1D1, FABP4, MFAP4, GPX1, EREG, IDO1, ARMCX2, SCGB1D2, CASP4, RGS16, EPB41L3, SLC17A6, PRDX2, GABRP, GSTT1, CYP2A6, CYP27B1, SYNM, KLK6, F2RL1, CENPE, TNNT1, VNN1, CYP2J2, CPE,
IL7R, ACTC1, RPA2, TIMP2, DIPK1A, CXCL2, PRDX6, HOXD1, CLCA4, HSPB8, IL4R, CLU, CAVIN3, PTTG1IP, SCGB2A1, SORD, RAPGEF5, MCTP1, RPS6KA5, GCH1, PGBD5, PIEZO2, GPX2, CEBPD, IFI44L,
NDFIP1, PLA2G2A, APMAP, TACSTD2, HTRA1, PLIN2, AXL, SHOX2, NAV2, ADIRF, ACTA1, GNA15, GPM6B, EFHD1, PI3, FSD1, FNBP1, KCNS3, SLC38A1, PTGER4, CSF1R, FSTL1

Set: Drospirenone
